# nicotinamide riboside 439924 mouse GSE62194 sample 3468

Organism: Mus musculus
Source: Enrichr library Drug Perturbations from GEO
Set type: genes differentially expressed after treatment with a drug or compound
Resource: http://www.ncbi.nlm.nih.gov/geo/

Up-regulated or higher (269):
6430548M08Rik 6430571L13Rik Abitram Ago2 AI118078 Ak4 Als2 Amer3 Ankrd12 Dao Arhgap32 Arid3b Arid5b Arl4c Asf1a Atl2 Atoh7 Atp2a3 Atp2b1 Atp2b3 Bach1 BC068281 Bcar1 Bcl6 Bhlha9
Bicd1 Btbd3 Btg1 Ca4 Ca7 Cacnb4 Cadps2 Calr Camk4 Camkk2 Cbln1 Ccar1 Ccdc120 Ccne2 Cdc7 Cdk19 Cdk2ap2 Celf1 Cemip2 Cep63 Cep72 Chic1 Chic2 Chn2 Ciao1
Cipc Cldn2 Clvs1 Cnksr3 Cnr1 Coa7 Corin Coro2b Cpeb3 Cpeb4 Cplx2 Crebrf Crtam Dact1 Dffa Dguok Dipk2a Diras2 Dlgap1 Dock4 Efr3a Eml5 En2 Eomes Ep300
Eps8 Erg28 Etv1 Exd2 Exoc3l Faap20 Fam107b Fam117a Fam174c Fbxo27 Folr1 Foxred2 Gabra6 Gabrd Galnt13 Gas7 Gdf10 Gdf9 Gigyf2 Gldc Gnmt Gpbp1l1 Gpr107 Gpr68 Grb7
Grid2 Gtf2h3 Hes3 Hgh1 Hip1 Hnrnpf Hpcal1 Icmt Igf1r Il16 Il20rb Ing3 Ireb2 Itpka Itpr1 Jaml Jph1 Kank2 Kat2b Kcna1 Kcnd2 Kcne2 Kcnip4 Kcnj12 Kcnj3
Kcnj9 Kcnk10 Kcnmb4 Kctd21 Khdrbs1 Kif3b Las1l Lhx1 Lnx2 LTO1 Map2k6 Marf1 Mbd4 Mcu Mettl3 Miga1 Mindy2 Mmp24 Mplkip Mpp3 Mrgprf Mtcl1 Mybpc1 Myt1 Ncbp3
Neurod2 Nfatc3 Nkain1 Nrep Ntm Nup42 P2rx4 Pank3 Pard6g Pcdh9 Pcgf5 Pcgf6 Pclo Pcsk7 Pdcl Pgbd5 Pgm2l1 Pheta1 Pigh Pip5k1b Plcb4 Plch2 Pld5 Plekha5 Plekhf1
Plin4 Ppm1l Ppp1r17 Prkcg Prkg1 Ptprm Ptprt Rab23 Rasl11a Rcor1 Reln Rgs5 Rgs8 Rims1 Rims2 Rnf112 Rnf170 Rnf182 Rps6ka1 Rsf1 Rsrc2 Sap30 Secisbp2 Sp5 Sgk1
Sh3gl2 Shf Sidt1 Sirpa Skp2 Slc17a7 Slc1a3 Slc25a30 Slc35f3 Slc46a3 Slco1c1 Slitrk1 Sln Smarcd2 Snrk Snx30 Xdh Sorl1 Sp4 Spry3 Spty2d1 Srcin1 Srfbp1 St3gal5 St8sia5
Stk3 Stk32a Svep1 Syn2 Tarbp2 Tbc1d20 Tcap Tenm1 Thrsp Tiam1 Tmem108 Tmem161a Tmem51 Tob1 Tob2 Tpcn2 Trhde Trmt1l Trpc3 Ttc14 U2surp Unc80 Usp2 Utp23 Wnt7a
Wrap73 Wscd2 Xntrpc Xrcc6 Xrn1 Zbtb18 Zbtb24 Zbtb7a Zfp148 Zfp160 Zfp207 Zfp24 Zfp282 Zfp3 Zfp385b Zfp385c Zfp521 Zfp94 Zic2

Down-regulated or lower (331):
Rsad2, Eif4e, Tomm70a, Gata3, S100a9, Aldh1a1, Scd1, Pygl, Bicdl2, Gch1, Ccn1, Slpi, Bola2, Glyat, Ccdc25, Atp5f1e, Slc6a7, Gpx3, Prkg2, Tmem176b, Htr5b, Arhgdig, Lgals9, Trim59, S100a11,
Slc10a4, Lypd6b, Cartpt, Rpl22l1, Agpat3, Cox6a2, Lrrtm1, S100a6, Ptprb, Alk, Map2k1, Arrdc4, Lst1, Lpar4, S100a10, Emcn, Anapc13, Sncg, Syt16, Gp5, Selenok, Kcnu1, Nefm, Klf4, Lgals3,
S100b, Prr15, Fndc4, Wfdc18, Nkx6-1, Emp1, Klhl13, Stmn1, Rbms3, Amy1, Hbb-bt, Arhgap29, Mapre3, Drd2, Olfml1, Crhbp, BC089491, Cox7b, Ywhag, Cstdc4, Lipa, Wfdc17, Plaur, Nme5, Coxfa4l3,
Mag, Tlr2, Resp18, Slc25a1, Plxnb3, F13a1, Hspb1, Rgs17, S100a8, Col4a1, Upp1, Ifi27l2a, Grp, Chst3, Isg15, Ndufb5, Litaf, Uck2, Ppp2r2b, Septin9, Trh, Pde8a, Tmem91, Ucn, Phlda3,
Rnase1, Dmrta2, Sertm1, Ctss, Pitx2, Ecel1, Shisa4, Plac8, Cytip, Slc6a4, Chodl, Qpct, Loricrin, Ifit2, Entpd3, Spp1, Ndufb2, Nfe2l3, Gng5, Cfap20dc, Hsf2, Slc17a8, Bzw1, Taf13, Vwc2l,
Tmem203, Bdh2, Smoc1, Gpr83, S100a13, Nptx2, Gstm5, Cpne6, Serpina3n, Cd274, Cox7a2, Nefh, Lyz2, Acta2, Rpl36a, Lsp1, Chrna6, Pls3, Il1r2, Trhr, Slamf9, Fcmr, Plcd1, Ly86, Cox6c,
Cxcl13, Lbh, Igfbp4, Ccdc184, D130043K22Rik, Tas2r126, Ddit4l, Tmem63a, Socs3, Morn2, Pou4f1, Plaat1, Amn, Calcb, Necab2, Slc10a4-ps, Hoxd4, Atp5f1a, Ndufb9, C3, Cercam, Higd1a, Chrna4, Th, Dapk1,
Ern2, Ifitm3, Zfas1, H2-Eb1, Cyb5a, Col16a1, Ptma, Slc18a2, Polb, Usp29, Anxa2, Rerg, Armcx5, C4b, Mrps15, Saa3, Scara3, Kif23, Tph2, Opalin, Panx1, Gabrg1, Retnlg, Sec11c, Fcrl2,
BC048546, Mettl27, Rhog, Adora3, Pla2g7, C1qa, H2-Aa, Ppp1r1a, Pomc, Vit, Ppp1r14a, Ccl5, Acaa1b, Adamtsl4, Thsd1, Sst, Ache, Alox5ap, Ass1, Vstm5, Ptgis, S100a1, Uts2, Cacybp, Rbp1,
Hddc2, Zmat4, Mvp, Nr1d1, Hcn2, Xrcc3, Pth2, Npc2, Cela1, Gata2, Ube2j1, Mgp, Haus1, Rlim, Abca8a, Fcer1g, Acsl5, Lingo1, Pam, Ch25h, Meis2, Pnma3, Spon2, Chil3, Ucma,
Cd53, Dynlrb2, Aldh3a1, Cd52, Cdo1, Ntsr1, Otx1, Pde1b, Zcchc12, Ndufa5, Tubb6, Mustn1, Trim72, Cilk1, Ggta1, Nxph2, Ccdc160, Rpl39, Slc6a3, Uaca, Mt3, Rprm, Ppbp, Camkv, Fcgr4,
Frmpd3, Xlr4a, Nupr1, Mrps18c, Icam1, Cp, Slirp, Tgm2, Ndufb10, Vxn, Srpk3, AW551984, Olig1, Kif22, Tyrobp, Ndufa3, Pglyrp1, Zfp36, Vgf, Micos13, Ddc, Itih2, Akr1b1, Nsg2, C1ql2,
Aif1l, Srgn, Sparcl1, Slc9b2, Crtac1, Pkd2l1, Pf4, Serpinb1a, Ifi47, Alox12, Elfn1, Sfrp5, Tspan12, Rgs10, Pcbd1, Ndrg4, Pros1, Fkbp11, Ly6h, Col4a2, Trem2, Treml1, C130074G19Rik, Dld, Atg9b,
Lingo2, Vstm2a, BC022687, Mdh1b, Zc3h15, Cd93

Study: GSE62194
